Leflunomide-30 mg/kg in Corn Oil-Rat-Spleen-0.25d
Rattus norvegicus, Enrichr library DrugMatrix

Set type: genes differentially expressed in rat or human cells and tissues after a compound
Resource: https://ntp.niehs.nih.gov/drugmatrix/

Up-regulated or higher (296):
Zfp36l2, Icam2, Macroh2a1, Hnrnpk, Acta2, Zfand6, Cxcl10, Enpp2, Zfp36, Abcc1, Ptpn6, LOC641523, Pts, Sypl1, Wipf1, Stat3, Fmnl1, Rraga, Cav1, Tpp1, Ptcd3, Coa5, Etnk1, Mgp, Clp1,
Cblb, Ahcy, Klf4, Dennd4b, Ankrd10, Dennd5a, Ap1s2, Cxcl12, Prr13, Hnrnpm, Btg2, B3GNT1, Ubl3, LOC366772, Cib1, Rpl32, Prkd2, Uhrf2, Dyrk2, Ly86, Cdk11bl1, Msl2, Sub1, Fth1, LOC100125365,
Hprt1, Ifngr1, Skap2, Clns1a, Fbln5, Lypla2, Gga3, Anp32e, Trim5, Lsm14a, Gpx3, Wbp2, Zfc3h1, Unc93b1, Nrep, Maf, Htra1, Fundc1, Rnf10, Mfge8, Cr1l, Ctla2a, Rab24, Tln1, Lamp1,
C1qb, Ywhah, Chd3, Csde1, Cln6, Sf3b2, C17h6orf62-ps1, Copa, Rps10, Rab21, Pik3cd, Pttg1ip, Lcp1, Ldha, Vegfa, Eif5, RGD1561181, Hmox1, Phf2, Spcs3, Rpl12, Cp, Snx5, Tubb5, Tmed9,
Abi3bp, Thada, Prex1, Cd63, Cxcl11, Sdcbp, Ets1, Atp5mc3, Ccl6, Srsf11, Klf6, Ap2m1, Kmt5c, Rack1, Selenow, Ostf1, Arap1, Rpsa, Tns1, Cops4, Snrpel1, Cfl1, Gstp1, Stk10, Acp5,
Larp4b, Septin4, Myh11, C1qc, Ahdc1, Arhgap27, Tcf7, Puf60, Son, Tspan3, Notch2, Ddx6, Ppp1cb, Stap1, Calm2, Cbfb, Pon2, Rps8, Arhgef18, Coro7, Cnpy3, Ece1, Rpl23, Hmgn3, Tyrobp,
Vim, Zcchc7, Tubb4b, Septin1, Akap17a, Flna, Zfp36l1, Rps15, Glul, Rassf5, Alas2, Rhog, Ttyh3, Lrp1, Gpnmb, Dnase1l3, Aldh3a2, Gstt3, Stat2, Rpl10a, Cdh1, Jchain, Cnot10, Tmem50a, Lsp1,
Use1, Cxxc5, Rpl39, Atp1b1, Serp1, Plac8, Ltbp4, Sparc, Mob1a, Git2, Cd37, Fsaf1, Osbpl9, C1qa, Gpsm3, Copz1, Acaa2, Fnbp4, Ctbp1, Prr14l, Snw1, Ctss, Txnip, Adgre5, Hadh,
RT1-DMb, Npm1, Eln, Ptpn18, Jtb, Laptm4b, Il2rg, Wdr1, Ppp3ca, Cotl1, Pcolce, Sptbn1, Atp6ap2, Smap2, Arhgdib, Snx33, Eef2, Arhgef3, Agrn, Ankrd13c, Slpi, Hnrnpa1, Rbm39, Itm2c, Selenop,
Ppp1r18, Aif1, Btf3, Il16, Calm3, Eef1b2, Runx1, Akr1a1, Serbp1, Pnrc1, Cert1, Rasa3, Tagln2, Camk2g, Sec11a, Cd40, Pias1, Rere, Mxd4, Kansl2, Cyb561a3, Stt3b, Rpl10, Cd53, Myh9,
Dab2ip, Hck, Tpt1, Apoe, Tcf4, Dock8, Ncoa1, Zeb1, Igfbp3, Hspa8, Prc1, Plcg1, Cdc42, Pnp, Dnpep, Tor1aip1, Fcna, Shisa5, Ybx3, Tob2, Tmem204, LOC100910973, Vdac2, Fcmr, Sumo3,
Rnaset2, Fos, Clic2, RT1-Da, Rpl21, Irf2bpl, Rps11, Slc40a1, Gmfg, Cd47, Rps3a, Fgl2, Rps20, Pgam1, Rbbp7, Jak3, Arhgap45, Pan3, Ss18, Plpp3, Ptprc

Down-regulated or lower (304):
Inhbe, Cd74, Rai14, Slc25a21, LOC690257, Sh2b1, Ikzf5, Dpm2, Leng9, Exoc3l4, Racgap1, Emb, Rbm3, Cyb5a, Kcnn4, Cdk1, Hipk1, Cenpe, Pcna, Taldo1, Snrpa, Kmt2b, Serpini2, Adra1b, Haus4,
Ghdc, Abi1, Abtb2, Pecr, Tmem14c, Smco4, Hpn, Guk1, Tpsb2, Prdx2, Dbndd2, Nxt1, Rsad2, Mylk2, Baat, Isca2, Rrp7a, Tfrc, Hrg, Minpp1, Tnfsf12, Stmp1, Prpsap2, Bach1, Gatad2b,
Shmt2, B3gnt7, Dpf1, Map2k5, Aurkb, Cndp1, Inpp5f, Dapk1, Rps17, Fzd5, Gldc, Lgals3bp, Rpl6, Cenpt, Bcas2, Faap24, Pola2, Dctpp1, Hmga2, Dhrs1, Pip5k1b, Hrk, Arf5, Atp5f1d, Rgr,
Map3k12, Iqgap3, Nipsnap3a, Alad, Prph, Mrps5, Ccng1, Orm1, Smox, Stradb, Gpha2, Atp5mc1, Serpina3m, Pycr2, Sars1, Rhoc, Scn4a, Kti12, Tnf, Nlgn2, Lyz2, Abhd8, Banf1, Mki67, Dut,
Pcmtd2, Fn3k, Clcn1, Septin5, Bnip3l, Hmgb2, Cdr2, Gata1, H2az2, Atp1a3, Prdx4, S100a9, Tmem176a, Myo9a, RGD1563521, Mpst, Pabir1, Nptxr, Tacr1, Ypel4, Lrba, Fech, Jun, Rapsn, Mthfd2,
S100b, Ncoa3, Khk, Ciao2a, Dusp2, Fam174a, Dohh, Nudt4, Jkamp, Foxn3, Crmp1, Hmbs, Thpol1, Rps19, Spon2, Araf, Cavin1, Mbd3, Rps5, Ppm1a, Ceacam9, S100a4, Vps25, Emc6, Cdca8,
Ibsp, Eif2s2, Hal, Asic3, Hemgn, Isca1, Trnt1, Asns, Mybl2, Sft2d1, Sstr2, Cdc45, Tmem223, Stx1b, Asxl1, Ucp2, Kif15, Cks2, Katnbl1, Nfe2, Abcb6, Ssr2, Pklr, Mtus1, Setd1a,
Papss1, Memo1, Mkrn1, Dhrs11, Slk, HIST1H4B, Ccna2, Psmb4, Brd2, Rexo2, Lage3, Als2cl, Clybl, Numb, LOC120102456, Ca2, Top1, Plcl2, Capn9, Adora3, Gsta2, Pld2, Src, Eif4e2, Pck2,
Ddx24, Rec114, Vipr1, Eef1e1, Ddx39a, Hfe, Urod, Cyp2c22, Ptpn7, Tln2, Gypc, Srm, Popdc2, Srd5a3, Cxhxorf38, Mmp14, Kel, Srrm2, Akap4, Slc7a7, Ppm1f, Ncapd2, Irf9, P2rx2, Pgap6,
Abcb10, Psmd11, Glod5, Foxm1, Ifrd2, Incenp, Foxa3, Bola3, Swi5, Ptpa, Tepsin, Ran, Spc24, Atp5mf, Rrm1, Mgat3, C9h2orf69, Creg1, Anapc2, Alpk3, Chst10, Xpo7, Alox15, Efnb3, Polr2i,
Mmp2, Pdcd6ip, Usp2, Fam117a, Mag, Zranb3, Cbx5, Ubqln4, Lig1, Tjap1, Cd48, Sertad2, Fam111a, Pkd2, Or7a38e, Clec4a3, Prf1, Pcsk7, Acyp1, Muc17, Urah, Bpgm, Kifc1, Tuba1b, Pcyt1a,
Fam89b, Nrbp1, Gss, Tmem41a, Vamp4, Cyp1a1, Eif4a1, Cpeb4, Vps51, Amfr, Dlgap5, Neu2, Cd320, LOC100912041, Chtopl1, Slc4a1, Pip5k1c, Ctse, Gzma, Kcna2, Gch1, Gadd45a, Tbca, Mob2, Capn15,
Ppp4r3a, Vamp2, Smad5, Sert1
